Organism: Homo sapiens
Source: Harmonizome dataset Tahoe Therapeutics Tahoe 100M Perturbation Atlas
Set type: drug perturbation
Association: gene-drug perturbation associations by differential expression of gene following drug perturbation
Measurement: gene expression by RNA-seq

Increased expression (100):
NAMPT PLOD2 P4HA1 ITGA2 TXNIP CYP1B1 TPR CANX PRRC2C TMEM156 RBPJ GBE1 PABPC1 SMYD3 FAM13A TXNRD1 ACBD3 VEGFA CLTC CD109 BASP1 MBD5 B2M TRIO FNDC3B
XPO1 ARRDC3 LIFR YME1L1 AP3B1 OGA CDCP1 FNBP1 ITPR2 PGK1 TOR1AIP2 SQSTM1 KDM3A TM9SF3 DSG2 TMSB4X UGCG PJA2 CEP350 IBTK HSP90AB1 SKAP2 ODR4 AFDN DHRS3
NUCKS1 CALU EREG ITGA1 IGFBP3 STC2 SFTPA2 DARS1 TMED2 FBXO32 ACTR2 TENT2 BCLAF1 CEP95 EGLN1 PTGS2 MNAT1 SECISBP2L SLC2A3 APP DYNC1H1 PRELID2 AKAP12 EYA1 KMT2E
BNIP3L DENND4C TMF1 RBM39 IPMK DOCK5 RBM25 ATP1B1 SNX13 CCNG2 ZMYND8 HIVEP3 SMOX KLHL5 CCNL1 SMC5 DENND5B NRIP1 SLTM SERINC3 MBNL2 PRKCSH WDR45B TENT5A BBX

Decreased expression (100):
- NRG1 (neuregulin 1)
- GAPDH (glyceraldehyde-3-phosphate dehydrogenase)
- EXT1 (exostosin glycosyltransferase 1)
- PTMA (prothymosin alpha)
- VCL (vinculin)
- NTN4 (netrin 4)
- FN1 (fibronectin 1)
- HMGA2 (high mobility group AT-hook 2)
- TMSB10 (thymosin beta 10)
- SYT1 (synaptotagmin 1)
- FTL (ferritin light chain)
- FTH1 (ferritin heavy chain 1)
- ZSWIM6 (zinc finger SWIM-type containing 6)
- PALLD (palladin, cytoskeletal associated protein)
- ARIH1 (ariadne RBR E3 ubiquitin protein ligase 1)
- PDLIM5 (PDZ and LIM domain 5)
- MT2A (metallothionein 2A)
- ATP2B1 (ATPase plasma membrane Ca2+ transporting 1)
- GLIS3 (GLIS family zinc finger 3)
- HSP90AA1 (heat shock protein 90 alpha family class A member 1)
- TBC1D8 (TBC1 domain family member 8)
- PHLDA1 (pleckstrin homology like domain family A member 1)
- NRP1 (neuropilin 1)
- RACK1 (receptor for activated C kinase 1)
- KSR1 (kinase suppressor of ras 1)
- RPS12 (ribosomal protein S12)
- POTEF (POTE ankyrin domain family member F)
- HSPA5 (heat shock protein family A (Hsp70) member 5)
- CDH11 (cadherin 11)
- ZNF644 (zinc finger protein 644)
- PITPNC1 (phosphatidylinositol transfer protein cytoplasmic 1)
- RPL26 (ribosomal protein L26)
- GRB10 (growth factor receptor bound protein 10)
- RPL12 (ribosomal protein L12)
- FHL2 (four and a half LIM domains 2)
- SHB (SH2 domain containing adaptor protein B)
- NXN (nucleoredoxin)
- ACTG1 (actin gamma 1)
- TOP1 (DNA topoisomerase I)
- RPL35A (ribosomal protein L35a)
- MAP4K4 (mitogen-activated protein kinase kinase kinase kinase 4)
- TFPI (tissue factor pathway inhibitor)
- GNB1 (G protein subunit beta 1)
- RAB10 (RAB10, member RAS oncogene family)
- RAB7A (RAB7A, member RAS oncogene family)
- MAP1B (microtubule associated protein 1B)
- DNAJC1 (DnaJ heat shock protein family (Hsp40) member C1)
- DYRK1A (dual specificity tyrosine phosphorylation regulated kinase 1A)
- TJP1 (tight junction protein 1)
- IFI27 (interferon alpha inducible protein 27)
- EGR1 (early growth response 1)
- INTS6 (integrator complex subunit 6)
- RPL9 (ribosomal protein L9)
- ASPH (aspartate beta-hydroxylase)
- VIM (vimentin)
- FBXW11 (F-box and WD repeat domain containing 11)
- HPCAL1 (hippocalcin like 1)
- HIPK2 (homeodomain interacting protein kinase 2)
- FNDC3A (fibronectin type III domain containing 3A)
- PLCB1 (phospholipase C beta 1)
- EPS8 (EGFR pathway substrate 8, signaling adaptor)
- SEPTIN9 (septin 9)
- UBAP1 (ubiquitin associated protein 1)
- ZC3HAV1 (zinc finger CCCH-type containing, antiviral 1)
- ECE1 (endothelin converting enzyme 1)
- SEMA3A (semaphorin 3A)
- GLCCI1 (glucocorticoid induced 1)
- RPL34 (ribosomal protein L34)
- DNAH5 (dynein axonemal heavy chain 5)
- UBE2H (ubiquitin conjugating enzyme E2 H)
- KCNMA1 (potassium calcium-activated channel subfamily M alpha 1)
- WDR1 (WD repeat domain 1)
- LGALS1 (galectin 1)
- AEBP2 (AE binding protein 2)
- NHS (NHS actin remodeling regulator)
- ARHGAP35 (Rho GTPase activating protein 35)
- NFAT5 (nuclear factor of activated T cells 5)
- ETNK1 (ethanolamine kinase 1)
- RPL23 (ribosomal protein L23)
- CLIP2 (CAP-Gly domain containing linker protein 2)
- RPS27 (ribosomal protein S27)
- HM13 (histocompatibility minor 13)
- RCOR1 (REST corepressor 1)
- RPLP1 (ribosomal protein lateral stalk subunit P1)
- ZFAND3 (zinc finger AN1-type containing 3)
- MYO1E (myosin IE)
- KCNQ5 (potassium voltage-gated channel subfamily Q member 5)
- RPL37A (ribosomal protein L37a)
- SIK3 (SIK family kinase 3)
- CTBP2 (C-terminal binding protein 2)
- EEF1G (eukaryotic translation elongation factor 1 gamma)
- BHLHE40 (basic helix-loop-helix family member e40)
- S100A10 (S100 calcium binding protein A10)
- ZMIZ1 (zinc finger MIZ-type containing 1)
- RABGEF1 (RAB guanine nucleotide exchange factor 1)
- RPL11 (ribosomal protein L11)
- RASAL2 (RAS protein activator like 2)
- PTPRK (protein tyrosine phosphatase receptor type K)
- SLC4A7 (solute carrier family 4 member 7)
- CCDC138 (coiled-coil domain containing 138)

Gene list: γ-Oryzanol_SW 900
γ-Oryzanol perturbation in SW 900 cell line (Tahoe Therapeutics)
